Gene set: Captopril_SW 1271
Species: Homo sapiens
Database: Harmonizome dataset Tahoe Therapeutics Tahoe 100M Perturbation Atlas
Description: Captopril perturbation in SW 1271 cell line (Tahoe Therapeutics)
Set type: drug perturbation
Association: gene-drug perturbation associations by differential expression of gene following drug perturbation
Measurement: gene expression by RNA-seq

Increased expression (100):
ITCH, GAPDH, SETD5, WAC, HILPDA, SEPTIN2, RAB7A, UBE2K, SEC24A, ATP13A3, ERRFI1, NFAT5, PICALM, UACA, SRP54, IGF2, GGNBP2, MBNL1, SLC2A3, RAP1B, HJURP, ITGB1, SPAG9, MAP3K2, NUFIP2,
GOLGA4, KMT2E, CCDC88A, OSBPL8, RAB6A, PNISR, UGCG, ELL2, GFPT1, GPBP1, TAS2R14, PTMA, SMAD5, UBE2B, MAP3K20, RBM25, ARIH1, PUM2, AKAP9, RNASEH2A, PHC3, RAB1A, B2M, HMGA1, PSME4,
NKTR, TNRC6B, LRRFIP2, ADM, TOP2A, TM9SF2, PIAS1, PALM2AKAP2, RAB2A, ANXA5, FLNB, CCNT2, ANKRD12, SCAF11, CEP192, YTHDF3, RNF145, MTDH, CAPRIN2, CSNK1A1, PEAK1, TXNRD1, COG6, RASA2, DTNA,
ACTN1, UBE2D2, COG5, ZSWIM6, DCAF7, RPS17, DGKD, FBXO11, COX16, ANKRD11, RPL17-C18orf32, PRRC1, HM13, HBS1L, SPPL3, VDAC1, AXL, CIB1, CHD1, RCOR1, IST1, ZBTB10, RPL5, PDPK1, NOP58

Decreased expression (100):
- TMSB10 (thymosin beta 10)
- AHNAK (AHNAK nucleoprotein)
- CANX (calnexin)
- NPM1 (nucleophosmin 1)
- UBC (ubiquitin C)
- HSP90B1 (heat shock protein 90 beta family member 1)
- HNRNPU (heterogeneous nuclear ribonucleoprotein U)
- LOC112694756 (uncharaterized LOC112694756)
- BIRC3 (baculoviral IAP repeat containing 3)
- HSP90AA1 (heat shock protein 90 alpha family class A member 1)
- IFIT2 (interferon induced protein with tetratricopeptide repeats 2)
- EFNA5 (ephrin A5)
- MYH9 (myosin heavy chain 9)
- HNRNPC (heterogeneous nuclear ribonucleoprotein C)
- HSPA5 (heat shock protein family A (Hsp70) member 5)
- PRKCA (protein kinase C alpha)
- AP3B1 (adaptor related protein complex 3 subunit beta 1)
- DYNC1H1 (dynein cytoplasmic 1 heavy chain 1)
- ENO1 (enolase 1)
- PJA2 (praja ring finger ubiquitin ligase 2)
- IMMP2L (inner mitochondrial membrane peptidase subunit 2)
- CALM2 (calmodulin 2)
- HMGA2 (high mobility group AT-hook 2)
- SUN1 (Sad1 and UNC84 domain containing 1)
- HSP90AB1 (heat shock protein 90 alpha family class B member 1)
- HIVEP2 (HIVEP zinc finger 2)
- DDX5 (DEAD-box helicase 5)
- EEF2 (eukaryotic translation elongation factor 2)
- CTNNA1 (catenin alpha 1)
- SETX (senataxin)
- NUCKS1 (nuclear casein kinase and cyclin dependent kinase substrate 1)
- ATF7IP (activating transcription factor 7 interacting protein)
- TNIP1 (TNFAIP3 interacting protein 1)
- LDHA (lactate dehydrogenase A)
- CENPF (centromere protein F)
- RPL27A (ribosomal protein L27a)
- SEMA3A (semaphorin 3A)
- ATG10 (autophagy related 10)
- YWHAB (tyrosine 3-monooxygenase/tryptophan 5-monooxygenase activation protein beta)
- PKM (pyruvate kinase M1/2)
- MBD5 (methyl-CpG binding domain protein 5)
- DPYD (dihydropyrimidine dehydrogenase)
- SMYD3 (SET and MYND domain containing 3)
- ATXN1 (ataxin 1)
- APOLD1 (apolipoprotein L domain containing 1)
- CEP250 (centrosomal protein 250)
- SVIL (supervillin)
- NR3C1 (nuclear receptor subfamily 3 group C member 1)
- SPTBN1 (spectrin beta, non-erythrocytic 1)
- ZC3H12B (zinc finger CCCH-type containing 12B)
- PPP1R15A (protein phosphatase 1 regulatory subunit 15A)
- PLOD2 (procollagen-lysine,2-oxoglutarate 5-dioxygenase 2)
- ARPC2 (actin related protein 2/3 complex subunit 2)
- CDK6 (cyclin dependent kinase 6)
- SERPINE2 (serpin family E member 2)
- CLIC1 (CLIC family member 1)
- CD44 (CD44 molecule (IN blood group))
- KCNMA1 (potassium calcium-activated channel subfamily M alpha 1)
- ADAR (adenosine deaminase RNA specific)
- CAV1 (caveolin 1)
- POTEF (POTE ankyrin domain family member F)
- MARCKS (myristoylated alanine rich protein kinase C substrate)
- TRIM56 (tripartite motif containing 56)
- DYNC2H1 (dynein cytoplasmic 2 heavy chain 1)
- USP22 (ubiquitin specific peptidase 22)
- HNRNPA2B1 (heterogeneous nuclear ribonucleoprotein A2/B1)
- IER3 (immediate early response 3)
- PRKDC (protein kinase, DNA-activated, catalytic subunit)
- ARHGAP26 (Rho GTPase activating protein 26)
- CSDE1 (cold shock domain containing E1)
- ERCC6L2 (ERCC excision repair 6 like 2)
- RPS19 (ribosomal protein S19)
- NUMA1 (nuclear mitotic apparatus protein 1)
- ILF3 (interleukin enhancer binding factor 3)
- GBE1 (1,4-alpha-glucan branching enzyme 1)
- LMO7 (LIM domain 7)
- NSD2 (nuclear receptor binding SET domain protein 2)
- KMT2A (lysine methyltransferase 2A)
- GULP1 (GULP PTB domain containing engulfment adaptor 1)
- BBX (BBX high mobility group box domain containing)
- PGGT1B (protein geranylgeranyltransferase type I subunit beta)
- DNAJC5 (DnaJ heat shock protein family (Hsp40) member C5)
- DYRK1A (dual specificity tyrosine phosphorylation regulated kinase 1A)
- TCF12 (transcription factor 12)
- RORA (RAR related orphan receptor A)
- FMN1 (formin 1)
- ZMYND8 (zinc finger MYND-type containing 8)
- MORF4L1 (mortality factor 4 like 1)
- PCCA (propionyl-CoA carboxylase subunit alpha)
- MYO9A (myosin IXA)
- PRG2 (proteoglycan 2, pro eosinophil major basic protein)
- JUN (Jun proto-oncogene, AP-1 transcription factor subunit)
- SSB (small RNA binding exonuclease protection factor La)
- STAG2 (STAG2 cohesin complex component)
- TBC1D8 (TBC1 domain family member 8)
- TRIP12 (thyroid hormone receptor interactor 12)
- IQGAP1 (IQ motif containing GTPase activating protein 1)
- RIOK3 (RIO kinase 3)
- HELZ (helicase with zinc finger)
- VCL (vinculin)
